Set: BRD-K39422601
Species: Homo sapiens
Database: Harmonizome dataset LINCS L1000 CMAP Chemical Perturbation Consensus Signatures
Set type: small molecule perturbation
Association: gene-small molecule associations by differential expression of gene following small molecule perturbation
Measurement: gene expression by L1000 assay

Increased expression (48):
SH3BP5, ELP1, DCAF1, NINJ2, XPO1, ADIPOR1, PMM2, XIC, ZNF710, CLDN14, GPC3, BTG4, C11orf21, AGPAT4, IGF2BP3, IARS2, PCDH12, PRG4, MBNL3, HOXA5, SLC35B1, SMC6, GCNT2, NTAN1, DUSP13B,
GLUD1, C5AR2, RNF24, MAP4K4, RACK1, RPL7A, TMED3, TJP2, C21orf91, SLC39A1, RND1, CCN5, TTC4, PRM1, MYH4, DNAH3, SLC66A3, E2F2, ATF3, MOBP, RAMP2, CMA1, PSORS1C1

Decreased expression (48):
JMJD6, COPB2, MEF2C, THAP11, MAPKAPK3, POU4F1, ATMIN, SLC3A1, TSEN34, GRN, PCCB, TBC1D2B, PFKFB3, INA, IFT22, TERF2, CLEC11A, ICOS, PPFIA2, LIN7B, TPMT, PTK2, CDHR1, FBXL7, GRHPR,
CRB1, RAB8A, ACOT11, TOX3, ALDH1L1, DYNC2H1, TCF25, DNAJC1, ZHX2, ZNF394, MRAS, MSI1, SLC2A5, KMO, SHB, PARP11, PTGER1, NEIL1, DSE, TKFC, TYW2, EDA, RNLS
